Gene set: ABHD12
Organism: Homo sapiens
Source: Harmonizome dataset CM4AI KOLF21J CRISPRi Gene Perturbation Atlas
Set type: gene perturbation
Association: gene-gene perturbation associations by differential expression of gene A following perturbation of gene B
Measurement: gene expression by RNA-seq
abhydrolase domain containing 12. This gene encodes an enzyme that catalyzes the hydrolysis of 2-arachidonoyl glycerol (2-AG), the main endocannabinoid lipid transmitter that acts on cannabinoid receptors, CB1 and CB2. The endocannabinoid system is involved in a wide range of physiological processes, including neurotransmission, mood, appetite, pain appreciation, addiction behavior, and inflammation. Mutations in this gene are associated with the neurodegenerative disease, PHARC (polyneuropathy, hearing loss, ataxia, retinitis pigmentosa, and cataract), resulting from an inborn error of endocannabinoid metabolism. Alternatively spliced transcript variants encoding different isoforms have been noted for this gene.[provided by RefSeq, Jan 2011] (NCBI Entrez Gene Database, 26090)

Increased expression (251):
RGPD4, FPGT, SP140, SPDYE17, GNA15, ARHGAP15, GPR83, KRT80, SERPINA5, LIME1, PCDHB14, GJA4, FAM221B, GPR20, MAS1, ZNF324, FXYD3, FLNC, GIP, SPNS3, A1CF, UNC93A, KRT86, SYT5, LAMB4,
TEX53, SMIM38, NPFFR1, HMGCLL1, SLC26A9, NPIPA6, SLC26A1, NANOS3, FGL1, LY6L, ADRB2, SMIM32, XPNPEP2, COLEC10, SIX3, FOLR1, STKLD1, BAHD1, CARD18, SERTM2, SLC5A9, FAM187B, FAM167A, TMA7B, OR1A1,
ADGB, TRPV6, MGARP, GMFG, MS4A15, NPR3, KCNE1, ATP8B4, RIMBP3C, CIMIP2C, PECAM1, OR2I1, PCDHB6, UNC13C, AZGP1, LRRC14B, GJA10, CCL5, OSBPL7, MTTP, TYRP1, PNOC, ROPN1L, TRIM32, PIRT,
IMPG1, NDP, MROH5, LRRN4CL, LTB, ASZ1, NPIPB7, ANGPTL8, TMPRSS5, ALDOB, HPS3, LDB3, HAO2, RHCG, OR2T8, ELFN1, DRC11L, VSIR, SRGN, MLN, ALPG, SOCS4, ISOC2, C5orf52, PCDHB11,
PCDHB13, TLE6, DMP1, ODAPH, NKX2-1, RAB41, PIGZ, ELOA2, MFSD2A, CFAP119, MIA, GZMM, SCRT2, LRIT3, CYP3A7, SLPI, TEKTIP1, CKM, OR8D4, NDRG1, NPIPA5, SUN3, CCL24, TMEM132D, KCNK3,
OR56A3, KLHL1, CRYBB3, CXCR2, CTAGE9, CDHR5, WFDC1, LRRC46, CCDC159, PALMD, ALOX15B, WDFY4, TBC1D28, TRIM29, PRSS55, PLA2G4D, PLA2G4E, CPZ, TIGIT, ALAS2, MAMLD1, CCDC27, TRIM7, CALY, ADAP2,
TSPAN19, KCNA5, ARHGAP40, C10orf105, GOLGA8K, GOLGA8M, NLRP14, PLCD4, HSD11B1, OR4D1, LMOD3, DSC1, CHI3L2, CER1, PDZRN4, KLK6, CFAP47, CHRNA6, UTS2B, AICDA, ITGAD, C5AR2, OR5V1, GAD2, FAM9B,
UPP2, NR4A2, LHX1, BTBD18, ATOH8, PRPF19, VPREB3, CTDSP2, IL33, THEMIS, AHSG, SPINK14, MUC20, KRT78, CMTR2, AVP, AIRE, CPLX1, ZAP70, SP6, SPX, TPPP, ADAM20, TGM5, CHAD,
APOL3, RNF222, PPEF2, MAGEA12, ROM1, NELL1, PARP15, SLC28A1, AMIGO1, SCN3B, SLC7A4, AOC3, ABCA10, TLDC2, EXOSC2, VEGFD, SERF1A, H2AC11, DDHD1, NANOGP8, ERI1, METTL23, GINS2, CDC42, DCLK2,
IQSEC1, ARID1B, MAK, KLF9, MICOS13, CHTOP, ARHGAP25, GRAMD1B, PPP1CB, CEP78, ZNF771, C12orf42, RAB3IP, SPTSSA, LRRC37A3, H2BC9, EVI2B, TNIK, GIN1, ARL16, RIC3, NSMCE2, RMND5A, USP40, TMEM50A,
TMEM11

Decreased expression (120):
- ZBTB7C (zinc finger and BTB domain containing 7C)
- PDS5B (PDS5 cohesin associated factor B)
- MLKL (mixed lineage kinase domain like pseudokinase)
- TRAPPC12 (trafficking protein particle complex subunit 12)
- PVALB (parvalbumin)
- H2BC13 (H2B clustered histone 13)
- ZNF546 (zinc finger protein 546)
- NCMAP (non-compact myelin associated protein)
- OXCT2 (3-oxoacid CoA-transferase 2)
- NUDT17 (nudix hydrolase 17)
- CR2 (complement C3d receptor 2)
- ARHGDIA (Rho GDP dissociation inhibitor alpha)
- TMEM179 (transmembrane protein 179)
- GFRA3 (GDNF family receptor alpha 3)
- ZBTB42 (zinc finger and BTB domain containing 42)
- VSTM2A (V-set and transmembrane domain containing 2A)
- MAN1B1 (mannosidase alpha class 1B member 1)
- RHOU (ras homolog family member U)
- PMFBP1 (polyamine modulated factor 1 binding protein 1)
- HPGD (15-hydroxyprostaglandin dehydrogenase)
- TDRD6 (tudor domain containing 6)
- SPON2 (spondin 2)
- PGBD5 (piggyBac transposable element derived 5)
- TJP3 (tight junction protein 3)
- C6orf47 (chromosome 6 open reading frame 47)
- PCDHA5 (protocadherin alpha 5)
- GGT1 (gamma-glutamyltransferase 1)
- RDH5 (retinol dehydrogenase 5)
- ASB6 (ankyrin repeat and SOCS box containing 6)
- TMEM40 (transmembrane protein 40)
- ANO5 (anoctamin 5)
- PLN (phospholamban)
- CAVIN1 (caveolae associated protein 1)
- TMEM121B (transmembrane protein 121B)
- LOC124902694 (uncharacterized LOC124902694)
- ZNF449 (zinc finger protein 449)
- ZNF705D (zinc finger protein 705D)
- HSH2D (hematopoietic SH2 domain containing)
- CATSPERD (catsper channel auxiliary subunit delta)
- RSPH14 (radial spoke head 14 homolog)
- GHRHR (growth hormone releasing hormone receptor)
- PLCB1 (phospholipase C beta 1)
- LECT2 (leukocyte cell derived chemotaxin 2)
- STK24 (serine/threonine kinase 24)
- METTL5 (methyltransferase 5, N6-adenosine)
- SYT12 (synaptotagmin 12)
- TNS1-AS1 (TNS1 antisense RNA 1)
- CD37 (CD37 molecule)
- KLHL34 (kelch like family member 34)
- SLC22A2 (solute carrier family 22 member 2)
- UFSP1 (UFM1 specific peptidase 1)
- ETNPPL (ethanolamine-phosphate phospho-lyase)
- RASA1 (RAS p21 protein activator 1)
- TMED7 (transmembrane p24 trafficking protein 7)
- INSL3 (insulin like 3)
- FLRT3 (fibronectin leucine rich transmembrane protein 3)
- CD27 (CD27 molecule)
- OR2F1 (olfactory receptor family 2 subfamily F member 1)
- INCA1 (inhibitor of CDK, cyclin A1 interacting protein 1)
- RNF128 (ring finger protein 128)
- TEKT3 (tektin 3)
- MAP10 (microtubule associated protein 10)
- TNXB (tenascin XB)
- EVI2A (ecotropic viral integration site 2A)
- TMEM86B (transmembrane protein 86B)
- PTPMT1 (protein tyrosine phosphatase mitochondrial 1)
- WDR75 (WD repeat domain 75)
- KCNK7 (potassium two pore domain channel subfamily K member 7)
- FBXO15 (F-box protein 15)
- IFT56 (intraflagellar transport 56)
- LY75 (lymphocyte antigen 75)
- ZKSCAN3 (zinc finger with KRAB and SCAN domains 3)
- RASA3 (RAS p21 protein activator 3)
- TBC1D23 (TBC1 domain family member 23)
- COPZ1 (coat protein complex I subunit zeta 1)
- C3orf49 (chromosome 3 open reading frame 49)
- CALR (calreticulin)
- EMILIN2 (elastin microfibril interfacer 2)
- GBE1 (1,4-alpha-glucan branching enzyme 1)
- RAB4A (RAB4A, member RAS oncogene family)
- ABHD12 (abhydrolase domain containing 12, lysophospholipase)
- VAMP1 (vesicle associated membrane protein 1)
- DAG1 (dystroglycan 1)
- PDHX (pyruvate dehydrogenase complex component X)
- PLEKHA2 (pleckstrin homology domain containing A2)
- SERPINB1 (serpin family B member 1)
- PPP1R14B (protein phosphatase 1 regulatory inhibitor subunit 14B)
- PRKCSH (PRKCSH beta subunit of glucosidase II)
- F8A1 (coagulation factor VIII associated 1)
- COL5A3 (collagen type V alpha 3 chain)
- PIK3AP1 (phosphoinositide-3-kinase adaptor protein 1)
- ZBTB43 (zinc finger and BTB domain containing 43)
- MIGA1 (mitoguardin 1)
- XRN1 (5'-3' exoribonuclease 1)
- ALKBH2 (alkB homolog 2, alpha-ketoglutarate dependent dioxygenase)
- TLN2 (talin 2)
- ACTG2 (actin gamma 2, smooth muscle)
- ARMC5 (armadillo repeat containing 5)
- CDC42EP1 (CDC42 effector protein 1)
- FDPS (farnesyl diphosphate synthase)
- MARCHF2 (membrane associated ring-CH-type finger 2)
- SNRPA (small nuclear ribonucleoprotein polypeptide A)
- ZNF37A (zinc finger protein 37A)
- FBRS (fibrosin)
- DIPK1A (divergent protein kinase domain 1A)
- RPS10 (ribosomal protein S10)
- TPT1 (tumor protein, translationally-controlled 1)
- RAD51 (RAD51 recombinase)
- KDM1B (lysine demethylase 1B)
- DDX60L (DExD/H-box 60 like)
- FANK1 (fibronectin type III and ankyrin repeat domains 1)
- KIAA0586 (KIAA0586)
- TMEM43 (transmembrane protein 43)
- ZNF248 (zinc finger protein 248)
- IL17RD (interleukin 17 receptor D)
- ZFP92 (ZFP92 zinc finger protein)
- CDC37 (cell division cycle 37, HSP90 cochaperone)
- ZNF547 (zinc finger protein 547)
- RABAC1 (Rab acceptor 1)
- GCNT1 (glucosaminyl (N-acetyl) transferase 1)
